Organism: Homo sapiens
Source: Harmonizome dataset LINCS L1000 CMAP Signatures of Differentially Expressed Genes for Small Molecules
Set type: small molecule perturbation
Association: gene-small molecule associations by differential expression of gene following small molecule perturbation
Measurement: gene expression by L1000 assay

Increased expression (33):
1060P11.3 ADGRG2 AKAP8L ALCAM AURKA CCDC92 CD52 CDC20 CHGB CHST11 COTL1 FAS JUN MEG3 MID1 MS4A1 MYBL1 NCAM1 NEFM NR3C1 NTS PCDH9 PLK1 PPP3CA PRKACB
QPCT SEL1L3 SHC1 SNX11 ST6GALNAC2 TUBB6 UBE2S VIM

Decreased expression (65):
- LPAR6 (lysophosphatidic acid receptor 6)
- RGCC (regulator of cell cycle)
- PI3 (peptidase inhibitor 3)
- KRT14 (keratin 14)
- XBP1 (X-box binding protein 1)
- OXA1L (OXA1L mitochondrial inner membrane insertase)
- IFITM3 (interferon induced transmembrane protein 3)
- CD93 (CD93 molecule)
- GUCY1A1 (guanylate cyclase 1 soluble subunit alpha 1)
- CRELD2 (CRELD disulfide isomerase 2)
- EMP1 (epithelial membrane protein 1)
- ITGB6 (integrin subunit beta 6)
- PLAC8 (placenta associated 8)
- COL15A1 (collagen type XV alpha 1 chain)
- TACSTD2 (tumor associated calcium signal transducer 2)
- S100A7 (S100 calcium binding protein A7)
- SPRY1 (sprouty RTK signaling antagonist 1)
- DEPP1 (DEPP autophagy regulator 1)
- VWF (von Willebrand factor)
- FKBP11 (FKBP prolyl isomerase 11)
- MLF1 (myeloid leukemia factor 1)
- TCN1 (transcobalamin 1)
- ITM2A (integral membrane protein 2A)
- GRB7 (growth factor receptor bound protein 7)
- S100A2 (S100 calcium binding protein A2)
- RNASET2 (ribonuclease T2)
- CXCL14 (C-X-C motif chemokine ligand 14)
- B4GALT5 (beta-1,4-galactosyltransferase 5)
- ATP6V0E2 (ATPase H+ transporting V0 subunit e2)
- KRT17 (keratin 17)
- CTSH (cathepsin H)
- SOD2 (superoxide dismutase 2)
- TGFB3 (transforming growth factor beta 3)
- PLBD1 (phospholipase B domain containing 1)
- CCL2 (C-C motif chemokine ligand 2)
- MXRA5 (matrix remodeling associated 5)
- HLA-DQA1 (major histocompatibility complex, class II, DQ alpha 1)
- CA2 (carbonic anhydrase 2)
- AQP1 (aquaporin 1 (Colton blood group))
- RPS4Y1 (ribosomal protein S4 Y-linked 1)
- CCNE2 (cyclin E2)
- IFITM2 (interferon induced transmembrane protein 2)
- GNPDA1 (glucosamine-6-phosphate deaminase 1)
- STEAP1 (STEAP family member 1)
- TNFSF10 (TNF superfamily member 10)
- LAPTM4B (lysosomal protein transmembrane 4 beta)
- HLA-DQB1 (major histocompatibility complex, class II, DQ beta 1)
- TSPO (translocator protein)
- RAB40B (RAB40B, member RAS oncogene family)
- GNAI1 (G protein subunit alpha i1)
- CRABP2 (cellular retinoic acid binding protein 2)
- POLE2 (DNA polymerase epsilon 2, accessory subunit)
- ASPN (asporin)
- PROM1 (prominin 1)
- CRYBG1 (crystallin beta-gamma domain containing 1)
- TM4SF1 (transmembrane 4 L six family member 1)
- THBD (thrombomodulin)
- S100A9 (S100 calcium binding protein A9)
- CXCL1 (C-X-C motif chemokine ligand 1)
- NPY (neuropeptide Y)
- MECOM (MDS1 and EVI1 complex locus)
- MGP (matrix Gla protein)
- DEFB1 (defensin beta 1)
- C3 (complement C3)
- AQP3 (aquaporin 3 (Gill blood group))

Set: BRD-K64890080_BI-2536_SKBR3_24_h_0.04_um
